Organism: Homo sapiens
Source: Harmonizome dataset Carcinogenome Chemical Perturbation Carcinogenicity Signatures
Set type: small molecule perturbation
Association: gene-small molecule perturbation associations by differential expression of gene following small molecule perturbation
Measurement: gene expression by L1000 assay

Increased expression (9):
CCL2, TBX2, ACAA1, PRKX, STAMBP, TLCD3A, PCK2, CCDC85B, MKNK1

Decreased expression (12):
- CD320 (CD320 molecule)
- KRT14 (keratin 14)
- KDM3A (lysine demethylase 3A)
- RALGDS (ral guanine nucleotide dissociation stimulator)
- NGRN (neugrin, neurite outgrowth associated)
- HEATR1 (HEAT repeat containing 1)
- FPGS (folylpolyglutamate synthase)
- PIH1D1 (PIH1 domain containing 1)
- HSPA1A (heat shock protein family A (Hsp70) member 1A)
- ANKRD10 (ankyrin repeat domain 10)
- BASP1 (brain abundant membrane attached signal protein 1)
- ZNRF4 (zinc and ring finger 4)

Set: CRCGN015_MCF10A.TP53.M_24H:C14
oxyquinoline 33.82 um perturbation at 24 h in MCF10A.TP53.M (Carcinogenome)
